Set: AC-28-IT60_10uM
Species: Homo sapiens
Database: Harmonizome dataset NIBR DRUG-seq U2OS MoA Box Gene Expression Profiles
Description: Dose=10uM, US10934285, Example 23, SHP2 allosteric inhibitor targeting PTPN11 (Novartis, 137251368)
Link: https://pubchem.ncbi.nlm.nih.gov/compound/137251368
Set type: drug perturbation
Association: gene-drug perturbation associations by differential expression of gene following drug perturbation
Measurement: gene expression by RNA-seq

Increased expression (1):
RPS11
